CPC006 HT29 24H-emetine dihydrochloride hydrate (74)-0.63
Homo sapiens, Enrichr library LINCS L1000 Chem Pert

Set type: genes differentially expressed after treatment with a drug or compound
Resource: https://clue.io/

Up-regulated or higher (212):
AASS, ABCA5, ABCA6, ABCF2, ABHD17B, ACTG1, ADAM17, ADCYAP1, ADGRL4, ADIPOR2, ADRA2A, ADRA2B, AIMP2, AKIRIN2-AS1, AKR1A1, AKR1B1, ALDH1L1, ALG12, AMDHD2, ANGPTL2, ANKRA2, ANKRD10, ANKRD17, AP2S1, APMAP,
APOE, APOF, APOO, AQP1, ARHGAP19, ARHGAP22, ARHGAP25, ARHGAP28, ARHGEF10, ARHGEF15, ARHGEF17, ARHGEF3, ARL8B, ASIC2, ASMTL, ASMTL-AS1, ATP2B1, ATP2B3, ATP6V1C1, ATRAID, ATXN2L, AURKA, B3GALT2, BAHCC1, BAIAP2,
BAP1, BET1, BGN, BHLHE40, BNC2, BRS3, C11orf71, C1QA, C1QB, CACNG4, CACNG5, CALU, CAMK1D, CAPG, CAPZA2, CASP6, CCDC106, CCDC186, CCDC59, CCDC6, CCL18, CCL25, CCL5, CCND2, CCR9,
CD24, CDC14B, CDC40, CDH6, CDK11A, CDK8, CEACAM8, CEBPD, CENPI, CENPS, CEP131, CEP76, CETN2, CFH, CGGBP1, CHRNG, CKB, CLN8, CNMD, CNTNAP2, COBL, CREBL2, CSTF2T, CUL4B, CYP4F12,
CYTH1, DCAF6, DCT, DDIT4, DDX28, DDX31, DGKG, DIPK1A, DKK3, DLEC1, DPM2, DTNA, DYRK2, EDEM3, EHMT1, ENDOU, ENPP1, EPHA3, EPS8L1, ERAP1, EZH2, F11R, FAM149B1, FAM153A, FDFT1,
FGF5, FKBP1A, FOXC2, GABRB2, GABRB3, GAPVD1, GBX2, GCAT, GMCL1, GNA11, GOLGA2, GPR22, GPR63, GRIK2, GULP1, HAVCR1, HEBP1, HEMK1, HERC6, HFE, HLA-DRA, HLF, HMX1, HNF4G, HOMER2,
HUS1, INHBE, INPP5D, INTS3, ITGB5, ITIH4, IVNS1ABP, JPT2, KCTD5, KIF2C, KIF5C, KPNB1, LAMB4, LAP3, LDLRAD4, LRRC14, MAP3K7, MPC2, MPIG6B, MRPL11, NALF1, NDUFS3, NOSIP, NPRL3, NUDT21,
OAT, OSGIN1, PLEKHH3, PMM2, PNMA2, PPARG, PPIL2, PPP2R5D, PRCP, PTMA, PWP1, QKI, RAC2, RAD50, REEP5, RFC2, RPS6KA1, SH3BP5, SIGLEC8, SLC19A4P, SMC1A, SORBS3, SPICE1, STUM, TAF1A,
TAF4, TAOK2, TBC1D1, TCERG1, TMCC1, TMEM59L, UBE2J1, UBQLN2, VAV3, VWA7, XPNPEP1, ZNF365

Down-regulated or lower (252):
DKC1, AP3S2, ADSS2, CYP2E1, DOK4, ADGRE3, TSPAN4, CD320, C1orf56, COPB2, CDK10, AKAP17A, LIG3, NOTCH1, HSPH1, CLIC1, ALDOB, CACNG2, PPP3R1, ADK, ERG28, TJP1, PSMB10, PIP4K2B, CHST3,
RETREG1, CCNA2, CHERP, RECK, CASP7, CRK, CD53, ALDH9A1, ZDHHC6, ADAM5, FGFR1, WNT6, CMPK1, ALDH18A1, ATP8B2, TMEM258, PTPRC, CCL18, ANKRD46, BACE2, CRKL, FBXO24, H4C4, ATP5PF, NGRN,
RPS6, GPAA1, EFCAB14, CAMK2B, LDAH, ASS1, FKBP1A, ALDOA, ATP6V0A2, ACKR4, GOLGB1, CNOT4, CCDC92, MEF2C, CCNC, NUP133, GPX1, BMP15, ST6GALNAC2, FAM135A, CLASP2, RAB27A, BLOC1S1, MACF1, GABRP,
CNDP2, ANPEP, ARFGEF1, FLJ11292, CIZ1, CAPN3, EVA1B, PPP2R5D, GUSB, ELP4, PTK2, UBE2L6, CD1B, RPL39L, FRS2, HESX1, GUF1, CANT1, AFF1, ING1, CHKA, CYP2W1, EZR, ELAVL1, GABPA,
CRY2, CLEC5A, SUGCT, LRRC41, AGGF1, DSP, SHB, ATP6V1D, CD55, AKTIP, ARHGAP26, C14orf93, CHST5, RRP8, RETREG2, CD164, DICER1, CORO1A, ASB8, GLOD4, EBP, CLTA, NR2C2, FOXG1, CETP,
C11orf58, DUSP7, BZW1, CBLB, BTF3P11, DNAJB1, GYPA, GAB2, CLUL1, AGER, CGGBP1, CTNNA1, KANSL1L, KCND3, ADRB2, TGFBR2, VCAN, SGF29, ACTR5, IKBKE, SNCA, DHX32, BDH1, ZKSCAN4, ADAMTS2,
FKBP14, HNRNPL, ELK4, GFPT1, DDB2, FASTKD2, GRID2, ITGB4, TENT4A, FGFR3, CCL22, EPAS1, CRISP2, IFRD2, NRAS, AIF1, CA12, DTYMK, ABCD1, ESRP1, ECEL1, CLPP, MAN2B1, RPA1, RBM48,
CTTN, EPM2A, JMJD7, GMNN, CRYZ, OSER1, IFNA2, DOT1L, SUZ12, HAT1, ADRA1A, CENPQ, ADGRB1, DNAH3, CASKIN2, CENPN, COL4A3, CLEC1B, CDHR5, BAHD1, AICDA, ARPP19, CDK16, CHML, CRYBB1,
AMZ2, BMP1, NR0B1, ATF7IP, LBR, DR1, SCCPDH, MTF2, CRISP3, C2orf68, AMOT, MAPKAPK5-AS1, USP14, SATB1, PAH, CASP1, CASK, COL11A1, CR2, TRIM2, HILPDA, RREB1, ZWINT, CPNE3, HPCA,
ATP5PO, CLSTN1, ELK1, CASQ2, KDSR, FLAD1, FDPS, ADO, ANXA2P3, ADAM3A, ELAVL4, CD7, POLG2, CCNL2, CNPY2, GUSBP11, AKAP13, CALM3, CEP97, TIMCC, TGM1, ATM, ASCL1, B4GALT1, CYP1A1,
NR2E1, PIK3R4
